9-ING-41_NCI-H1573
Homo sapiens, Harmonizome dataset Tahoe Therapeutics Tahoe 100M Perturbation Atlas

9-ING-41 perturbation in NCI-H1573 cell line (Tahoe Therapeutics)

Set type: drug perturbation
Association: gene-drug perturbation associations by differential expression of gene following drug perturbation
Measurement: gene expression by RNA-seq

Increased expression (100):
GAPDH STC1 HSP90B1 TPT1 NAMPT ELL2 EEF2 CANX SPAG9 AGO2 ERO1A ITGA2 CXCL8 NR3C1 PTGS2 SEMA3C ERRFI1 DNAJC3 BIRC3 EIF1 SQSTM1 PABPC1 JMJD1C SOD2 ENO1
SP100 ARIH1 BMP6 EIF4A2 GOLGB1 OGA RABGEF1 DSCAM EIF2AK2 CYP24A1 P4HA1 PDIA3 STAT1 RPLP0 RPS6 RPS8 SEC61A1 ABTB2 RICTOR UBC NAP1L1 ELF3 HBP1 NSUN6 RPL4
CEMIP RPS2 FNIP1 TRIM56 NIPBL YTHDC1 HSPA5 RBPJ RPS12 FTL MCTP1 AREG GOLGA4 PARP14 AKAP9 ATF6 RPL7 ANKHD1 HLA-E RPS3 MYO6 SEC31A BPTF DYNC1H1 BTG1
RAB1A MCL1 PDIA6 COXFA4L3 NEDD4L ARGLU1 RPS27 KDM3A JAK1 HIVEP2 TBC1D15 TOP1 GULP1 RALGAPA1 ARRDC3 BOD1L1 SLC9D1 TPR RPLP1 KIF5B GFPT1 WWOX PNPLA8 KYNU FZR1

Decreased expression (100):
- EGFR (epidermal growth factor receptor)
- ASPH (aspartate beta-hydroxylase)
- PTPRM (protein tyrosine phosphatase receptor type M)
- THSD4 (thrombospondin type 1 domain containing 4)
- TMSB10 (thymosin beta 10)
- CAV1 (caveolin 1)
- SCEL (sciellin)
- PDLIM5 (PDZ and LIM domain 5)
- SHANK2 (SH3 and multiple ankyrin repeat domains 2)
- EFNA5 (ephrin A5)
- PKM (pyruvate kinase M1/2)
- PDE4D (phosphodiesterase 4D)
- AGAP1 (ArfGAP with GTPase domain, ankyrin repeat and PH domain 1)
- GSK3B (glycogen synthase kinase 3 beta)
- OSMR (oncostatin M receptor)
- LDHA (lactate dehydrogenase A)
- ITGB1 (integrin subunit beta 1)
- VCL (vinculin)
- FLNB (filamin B)
- KRT7 (keratin 7)
- MAML3 (mastermind like transcriptional coactivator 3)
- LMO7 (LIM domain 7)
- NPAS2 (neuronal PAS domain protein 2)
- IGFBP5 (insulin like growth factor binding protein 5)
- INTS6 (integrator complex subunit 6)
- LAMC2 (laminin subunit gamma 2)
- LAMA4 (laminin subunit alpha 4)
- S100A10 (S100 calcium binding protein A10)
- ARHGAP32 (Rho GTPase activating protein 32)
- CST3 (cystatin C)
- GPC6 (glypican 6)
- PTPN12 (protein tyrosine phosphatase non-receptor type 12)
- HERC4 (HECT and RLD domain containing E3 ubiquitin protein ligase 4)
- RAB27B (RAB27B, member RAS oncogene family)
- FNDC3B (fibronectin type III domain containing 3B)
- TNS3 (tensin 3)
- MCU (mitochondrial calcium uniporter)
- NDRG1 (N-myc downstream regulated 1)
- POTEF (POTE ankyrin domain family member F)
- KRT18 (keratin 18)
- NRIP1 (nuclear receptor interacting protein 1)
- ACTG1 (actin gamma 1)
- EGR1 (early growth response 1)
- MYO1D (myosin ID)
- CMIP (c-Maf inducing protein)
- PRKCA (protein kinase C alpha)
- ATP11A (ATPase phospholipid transporting 11A)
- CD55 (CD55 molecule (Cromer blood group))
- KRT8 (keratin 8)
- TXNRD1 (thioredoxin reductase 1)
- PTK2 (protein tyrosine kinase 2)
- NHS (NHS actin remodeling regulator)
- CAV2 (caveolin 2)
- GRAMD1B (GRAM domain containing 1B)
- SUMF1 (sulfatase modifying factor 1)
- LPP (LIM domain containing preferred translocation partner in lipoma)
- CCND1 (cyclin D1)
- ANXA2 (annexin A2)
- MYH9 (myosin heavy chain 9)
- SLCO4A1 (solute carrier organic anion transporter family member 4A1)
- TAS2R14 (taste 2 receptor member 14)
- PSD3 (pleckstrin and Sec7 domain containing 3)
- TANC2 (tetratricopeptide repeat, ankyrin repeat and coiled-coil containing 2)
- GPRC5A (G protein-coupled receptor class C group 5 member A)
- IGF1R (insulin like growth factor 1 receptor)
- TMTC2 (transmembrane O-mannosyltransferase targeting cadherins 2)
- AKAP13 (A-kinase anchoring protein 13)
- SLC35F3 (solute carrier family 35 member F3)
- PATJ (PATJ crumbs cell polarity complex component)
- RCOR1 (REST corepressor 1)
- SBF2 (SET binding factor 2)
- MAML2 (mastermind like transcriptional coactivator 2)
- GRB10 (growth factor receptor bound protein 10)
- PFN1 (profilin 1)
- CUX1 (cut like homeobox 1)
- CNTN1 (contactin 1)
- SCD (stearoyl-CoA desaturase)
- NR4A1 (nuclear receptor subfamily 4 group A member 1)
- NTSR1 (neurotensin receptor 1)
- PPP2R2C (protein phosphatase 2 regulatory subunit Bgamma)
- TMOD3 (tropomodulin 3)
- RIN2 (Ras and Rab interactor 2)
- PTPRJ (protein tyrosine phosphatase receptor type J)
- AP1S3 (adaptor related protein complex 1 subunit sigma 3)
- TBC1D5 (TBC1 domain family member 5)
- MYOF (myoferlin)
- VEGFC (vascular endothelial growth factor C)
- MAP3K5 (mitogen-activated protein kinase kinase kinase 5)
- EHBP1 (EH domain binding protein 1)
- PLS3 (plastin 3)
- KCNMA1 (potassium calcium-activated channel subfamily M alpha 1)
- CELSR1 (cadherin EGF LAG seven-pass G-type receptor 1)
- AMOTL1 (angiomotin like 1)
- LAMA5 (laminin subunit alpha 5)
- PLEC (plectin)
- ZMYM2 (zinc finger MYM-type containing 2)
- MSN (moesin)
- MACF1 (microtubule actin crosslinking factor 1)
- VOPP1 (VOPP1 WW domain binding protein)
- CTBP2 (C-terminal binding protein 2)
